Organism: Homo sapiens
Source: Enrichr library LINCS L1000 Chem Pert
Set type: genes differentially expressed after treatment with a drug or compound
Resource: https://clue.io/

Up-regulated or higher (136):
C5, SLC35A1, UBAP2L, HINT1, EDEM3, DYNC1LI1, WNT7A, LIMCH1, CNTN1, AK2, PRCP, MIS18A, MSX1, NBR1, CALM3, CD44, KCNK1, NCR3, PTPN13, EPHX2, HLTF, REG1CP, NOX4, BAP1, AKAP8L,
TMEM97, MAU2, MPIG6B, CLEC16A, MAP4K5, POLD4, CCDC59, VWA7, MTMR7, GAPDH, APOE, AASS, TIMM44, PHGDH, ATP6V0A2, RABL6, RTCB, SPACA9, AFP, AKR1B1, UBE2C, HNRNPAB, HADHA, LOXL3, HSP90B1,
AIRIM, CCKBR, PNOC, AMZ2, CACNA1G, ATP1A1, PMPCA, HDGFL3, DICER1, CD40, MEIS3P1, GPR107, RARB, CAPN10, MCTP1, PAGR1, ETV2, ITGB3, CACNA1B, OR10H2, ADH5, DERA, DDX28, LOXL1, ANXA4,
POU5F1P4, CCND3, P4HA2, C6orf62, RTN3, NR2F6, DLEU2, TCP10L3, CYP2R1, ANKRA2, HIGD1B, ERG, OGFOD3, PWP1, PTK2B, NPBWR2, LMX1B, EPOR, PKP3, HNF4G, RAD50, RER1, ITGB3BP, FOSL2, SMC1A,
UBQLN2, MAP2K2, C11orf71, HAUS5, IQCH, CGREF1, MT1G, IGHM, PRDX1, ATP6V1E1, MELK, TAFAZZIN, CACNA1D, IGFBP1, ZFAND5, TSPOAP1, FHL2, ADRA2C, COL1A1, SOX11, KLRC3, WSB2, ANXA2P1, FAM168B, CASP10,
PTMA, PTGES, BAG3, LAP3, TADA3, EXOSC7, NPM1, CDKN2A, PPP1R9A, GRK6, CASP1

Down-regulated or lower (138):
- AASDHPPT (aminoadipate-semialdehyde dehydrogenase-phosphopantetheinyl transferase)
- ABCA6 (ATP binding cassette subfamily A member 6)
- ACSBG1 (acyl-CoA synthetase bubblegum family member 1)
- ACTB (actin beta)
- ADAM5 (ADAM metallopeptidase domain 5 (pseudogene))
- ADAR (adenosine deaminase RNA specific)
- ADK (adenosine kinase)
- ADO (2-aminoethanethiol dioxygenase)
- AFF1 (ALF transcription elongation factor 1)
- AKT1 (AKT serine/threonine kinase 1)
- AKT3 (AKT serine/threonine kinase 3)
- ALG12 (ALG12 alpha-1,6-mannosyltransferase)
- AMACR (alpha-methylacyl-CoA racemase)
- AMBN (ameloblastin)
- ANK2 (ankyrin 2)
- ANXA2P3 (annexin A2 pseudogene 3)
- ARF1 (ARF GTPase 1)
- ARHGAP25 (Rho GTPase activating protein 25)
- ARHGAP35 (Rho GTPase activating protein 35)
- ARHGDIB (Rho GDP dissociation inhibitor beta)
- ARPP19 (cAMP regulated phosphoprotein 19)
- ART3 (ADP-ribosyltransferase 3 (inactive))
- ASB1 (ankyrin repeat and SOCS box containing 1)
- ATP6V1D (ATPase H+ transporting V1 subunit D)
- AURKA (aurora kinase A)
- BAD (BCL2 associated agonist of cell death)
- BCAR3 (BCAR3 adaptor protein, NSP family member)
- BHLHE40 (basic helix-loop-helix family member e40)
- BLCAP (BLCAP apoptosis inducing factor)
- BLMH (bleomycin hydrolase)
- BLNK (B cell linker)
- BLOC1S1 (biogenesis of lysosomal organelles complex 1 subunit 1)
- BNIP3L (BCL2 interacting protein 3 like)
- BTN3A1 (butyrophilin subfamily 3 member A1)
- C10orf95 (chromosome 10 open reading frame 95)
- C2CD2 (C2 calcium dependent domain containing 2)
- CADM4 (cell adhesion molecule 4)
- CASP2 (caspase 2)
- CCDC30 (coiled-coil domain containing 30)
- CCDC33 (coiled-coil domain containing 33)
- CCDC40 (coiled-coil domain 40 molecular ruler complex subunit)
- CCL18 (C-C motif chemokine ligand 18)
- CD209 (CD209 molecule)
- CD44 (CD44 molecule (IN blood group))
- CD47 (CD47 molecule)
- CD55 (CD55 molecule (Cromer blood group))
- CD80 (CD80 molecule)
- CD84 (CD84 molecule)
- CD86 (CD86 molecule)
- CDC14A (cell division cycle 14A)
- CDK5RAP3 (CDK5 regulatory subunit associated protein 3)
- CDKL5 (cyclin dependent kinase like 5)
- CDKN1A (cyclin dependent kinase inhibitor 1A)
- CDKN2D (cyclin dependent kinase inhibitor 2D)
- CEACAM3 (CEA cell adhesion molecule 3)
- CENPA (centromere protein A)
- CEP97 (centrosomal protein 97)
- CES3 (carboxylesterase 3)
- CHIC2 (cysteine rich hydrophobic domain 2)
- CHL1 (cell adhesion molecule L1 like)
- CHN2 (chimerin 2)
- CLDN18 (claudin 18)
- CLIC4 (CLIC family member 4)
- CMA1 (chymase 1)
- CNOT7 (CCR4-NOT transcription complex subunit 7)
- COPB2 (coat protein complex I subunit beta 2)
- CSTF1 (cleavage stimulation factor subunit 1)
- CTAG2 (cancer/testis antigen 2)
- CTTN (cortactin)
- CYB561D2 (cytochrome b561 family member D2)
- DAXX (death domain associated protein)
- DCAF6 (DDB1 and CUL4 associated factor 6)
- DCK (deoxycytidine kinase)
- DCP1A (decapping mRNA 1A)
- DEGS1 (delta 4-desaturase, sphingolipid 1)
- DICER1 (dicer 1, ribonuclease III)
- DNM2 (dynamin 2)
- DNPH1 (2'-deoxynucleoside 5'-phosphate N-hydrolase 1)
- DPY19L2P2 (DPY19L2 pseudogene 2)
- EFNA4 (ephrin A4)
- EGFR (epidermal growth factor receptor)
- EIF2B3 (eukaryotic translation initiation factor 2B subunit gamma)
- ELF4 (E74 like ETS transcription factor 4)
- ERBB2 (erb-b2 receptor tyrosine kinase 2)
- EYA2 (EYA transcriptional coactivator and phosphatase 2)
- FBXO11 (F-box protein 11)
- FERMT2 (FERM domain containing kindlin 2)
- FPGT (fucose-1-phosphate guanylyltransferase)
- FPR1 (formyl peptide receptor 1)
- FXYD6 (FXYD domain containing ion transport regulator 6)
- GABRP (gamma-aminobutyric acid type A receptor subunit pi)
- GFI1B (growth factor independent 1B transcriptional repressor)
- GH1 (growth hormone 1)
- GPD2 (glycerol-3-phosphate dehydrogenase 2)
- GPR161 (G protein-coupled receptor 161)
- GRK3 (G protein-coupled receptor kinase 3)
- GRM4 (glutamate metabotropic receptor 4)
- HDAC2 (histone deacetylase 2)
- HDGFL3 (HDGF like 3)
- HESX1 (HESX homeobox 1)
- HLA-DRA (major histocompatibility complex, class II, DR alpha)
- HPN (hepsin)
- IGFALS (insulin like growth factor binding protein acid labile subunit)
- IKBKB (inhibitor of nuclear factor kappa B kinase subunit beta)
- JMJD6 (jumonji domain containing 6, arginine demethylase and lysine hydroxylase)
- KAZN (kazrin, periplakin interacting protein)
- KYAT3 (kynurenine aminotransferase 3)
- LAGE3 (L antigen family member 3)
- LINC00574 (long independently transcribed non-coding RNA 574)
- LINC01565 (long independently transcribed non-coding RNA 1565)
- LPGAT1 (lysophosphatidylglycerol acyltransferase 1)
- LSR (lipolysis stimulated lipoprotein receptor)
- MISP (mitotic spindle positioning)
- MPC1 (mitochondrial pyruvate carrier 1)
- MYL9 (myosin light chain 9)
- NR1H2 (nuclear receptor subfamily 1 group H member 2)
- NRAS (NRAS proto-oncogene, GTPase)
- NUP133 (nucleoporin 133)
- OXCT1 (3-oxoacid CoA-transferase 1)
- OXSM (3-oxoacyl-ACP synthase, mitochondrial)
- PSME2 (proteasome activator subunit 2)
- PSMG1 (proteasome assembly chaperone 1)
- PTK2 (protein tyrosine kinase 2)
- PTPN21 (protein tyrosine phosphatase non-receptor type 21)
- RAC2 (Rac family small GTPase 2)
- RXYLT1 (ribitol xylosyltransferase 1)
- SCARB1 (scavenger receptor class B member 1)
- SRC (SRC proto-oncogene, non-receptor tyrosine kinase)
- STAT5B (signal transducer and activator of transcription 5B)
- TIMM17B (translocase of inner mitochondrial membrane 17B)
- TJP1 (tight junction protein 1)
- TRAPPC6A (trafficking protein particle complex subunit 6A)
- TRIM2 (tripartite motif containing 2)
- ZNF783 (zinc finger protein 783)
- ZNF862 (zinc finger protein 862)
- ZNHIT2 (zinc finger HIT-type containing 2)
- ZNHIT6 (zinc finger HIT-type containing 6)
- ZXDC (ZXD family zinc finger C)

Gene list: CPC012 PC3 24H-BRD-A20697603-10.0
